GPR115 knockdown 96h A375
Homo sapiens, Enrichr library L1000 Kinase and GPCR Perturbations

Set type: genes differentially expressed after knockdown, knockout, mutation or overexpression of the named gene
Resource: https://clue.io/

Up-regulated or higher (300):
ACOXL, ADAMTS20, ADAMTS6, ADCYAP1R1, AFAP1, AGR2, AICDA, AIRIM, AMPD3, APOBR, ARID5B, ATF7IP2, B3GNT3, BEST1, BMP3, BRCC3, BRSK2, BTBD8, C12orf43, C5, C9ORF38, CACFD1, CACNA1C, CAMK1D, CARF,
CC2D1A, CCL1, CCR6, CDC42BPA, CDC42EP1, CDHR5, CDK13, CEP70, CES1, CHPF, CHST5, CLDN16, CLDN8, CLIC5, CNOT3, CROCCP3, CRX, CSNK1G1, CTAGE1, CYB561, DBF4B, DELEC1, DHRS12, DLG3, DLGAP1,
DLGAP2, DLGAP4, DNAAF5, DNAJC6, DRICH1, DTX3, DUSP21, DYM, DYRK1B, EFR3B, EGFR, EGR1, EMX1, ENTREP2, EPN2, ERC2-IT1, ERCC5, ERN1, F2RL2, FAABTP, FAM182A, FBXW4, FEM1B, FGD2, FILIP1L,
FLJ42627, FLRT1, FSCN2, GAB1, GABRA2, GABRA4, GARS1, GBX1, GLRA2, GLRB, GNG7, GOLGA1, GPNMB, GPR75, GPR88, GRID2, GRIK1, GRIN2A, GRIN2B, GRM5, GRM6, GSC2, H2AP, H4C1, HACL2,
HCG4, HCG4B, HCN4, HESX1, HS3ST1, HTR1E, HTR2A, ICAM3, IFNA8, IFNW1, IKBKB, IKZF1, IL1R2, IL5RA, INTS5, JAG1, JPH3, JUND, KAT6B, KCNG1, KCNH1, KCNH2, KCTD17, KDM6B, KIAA1614,
KIAA1654, KIF25-AS1, KRT19P2, KRT32, KRT33B, LIN28A, LOC100288594, LOC389906, LRRC3, LRRC40, LRRTM2, LRRTM4, MAP1A, MAPK4, MAU2, MBD1, MDM4, METTL8, MID2, MMP26, MPP2, MRPS2, MSH4, MSI1, MTNR1A,
MYO1C, NBR2, NCR2, NDNF, NDST3, NFKBIE, NIPAL3, NMNAT2, NPY4R, NRIP2, NRXN1, NTSR2, NUP54, OCLM, OGT, ONECUT2, OPRK1, OPRM1, OR2F2, OVOL2, PANK4, PARVA, PCDHGA1, PCDHGA3, PCDHGA8,
PCDHGC3, PDE12, PEX5L, PHAF1, PLSCR2, PMS2P3, POFUT2, POLR1B, PPARD, PPP1R15A, PPP2R2B, PPP6R2, PQBP1, PRDM10, PRKAR1B, PRKG1, PSG1, PSME3IP1, PTCD1, PUS3, RAB11B, RAB21, RAB2A, RAB3GAP1, RALYL,
RASA2, RBM17, RBP3, RECK, RFX1, RFX3, RGS10, RGS12, RMND1, RNF17, RPL19, RREB1, RS1, RUSC2, RXRB, SAMD4B, SAP30BP, SATB1, SCG5, SCIN, SEC63, SETBP1, SFRP5, SH3GL3, SHANK1,
SHISAL1, SIRT1, SLC1A6, SLC20A2, SLC4A10, SLC4A3, SLC5A4, SLC9A2, SLC9A3, SLCO1A2, SLITRK2, SMG7-AS1, SNAPC3, SNRK, SNX29, SOX18, SPPL2B, ST6GALNAC5, ST7L, STAP2, STAU1, SYN3, SYT12, SZT2, TACR1,
TAF6L, TARS2, TAS2R1, TAS2R10, TAS2R14, TASL, TCFL5, TERT, TEX12, TFCP2L1, THPO, TLN2, TMBIM1, TMEM120B, TMEM8B, TOB2, TOX4, TRABD, TRAF6, TRBV10-2, TRIM33, TRMT61A, TRPM2, TRPM3, TSHZ2,
TSSK2, TTC21B, ULK4, USP2, USP27X, VEZT, VWF, WIZ, WSCD2, XYLB, ZBTB7A, ZFP2, ZNF221, ZNF235, ZNF257, ZNF355P, ZNF362, ZNF654, ZNF667, ZNF692, ZNF701, ZNF749, ZNF93, ZPBP, ZW10

Down-regulated or lower (300):
MRE11, GPR107, TIGD6, RPL13A, MAPK8, PGRMC1, DACT1, IDS, TAP2, GJA3, COQ3, LARS2, PPME1, RXFP3, PPARGC1A, GP2, BMPR1B, C22orf31, EXOSC7, CASP7, EMC9, DAG1, RBM8A, TMEM109, TXK,
JAKMIP2, KAT8, SMPX, IGLV6-57, HIF1AN, LCMT1, KLK13, PREX2, DHFR, JADE2, SP1, RPS10, MMP27, DOLK, MYBBP1A, ATP5MG, ME1, UBE2D1, CYTH4, CR1, ERI2, SMARCA2, SS18L2, SLC49A3, CCDC28A,
PFDN1, GABPB1, TRPC7, AFF4, TATDN2, UTP20, ARSB, DALRD3, DGUOK, BRS3, KIF20B, TUBGCP5, NUP88, TTC27, IL36G, MNX1, MYOM2, EXOG, CDKL5, ALDH3B1, ALOX15, CRYAB, BCKDHB, MYH8, HSPA14,
GSTM2, RPP30, CNIH3, ITGB3BP, TM2D1, CLASRP, LILRB3, RAB5A, HNRNPH3, GCFC2, CCL21, LRRC20, CCND3, CHST3, TSPAN4, MKRN3, CSH1, AKR7A2, MAN1A2, KCNK7, USP14, GET1, PRUNE1, IKBKG, RRM2,
RPS27, HOXB7, KDELR2, USP33, PDCD2, SLC35D2, SSX7, PTPN21, OTUD3, LILRA1, PADI3, CYP2A7P1, UBA3, SIDT2, TRIM9, EMID1, ECD, RDH11, CRNN, MRPS14, HAUS5, AFG3L2, SLCO5A1, CENPO, DGKE,
MATCAP2, APEH, C9orf78, RPS18, IFT20, PFKFB4, SLC19A3, EIF4G3, ZCCHC4, GZMM, AASS, SHOC2, GORASP1, OSGIN2, ADORA1, COX6A1, COX8A, NENF, RPL37A, SQSTM1, CKS1B, CD28, HACD1, CCSER2, GTF2F1,
SUZ12, EPB41L2, KIF18A, AGO1, IFITM3, ALOX12B, CBR1, U2SURP, CENPM, PATZ1, TCF7L1, RPL39, NXPE3, NKX6-1, IGHA1, SCRN1, CENPA, YME1L1, PMF1, IDE, RPL36AL, SAGE1, LTB4R, ID2B, AIMP1,
DAZAP2, H2AX, PHF8, HEATR3, TRAV8-3, MPPED2, FOXB1, LSM7, COX15, PKMYT1, CDC123, EEF1A1, SNAPC5, LRRC14, SPAG8, SDHB, KHDC4, RPL32, METTL4, M6PR, DHX8, INSL4, MTMR4, PRPF18, FIBP,
ILKAP, SRP19, MKLN1, GAMT, LOC155060, STAG1, NACA2, GTF2H5, JAK3, KIAA0586, GLRA1, RPS23, PPP2R5D, TWNK, RRP12, CNOT9, EXOSC4, COPS7A, SLC39A1, UXS1, UBE2L6, ZSCAN12, MRPL42, ASMT, MTMR12,
C6orf47, ECHDC3, TACSTD2, APOOL, RPL23A, MAP2K2, CASQ1, OGFR, POU3F2, PTOV1, IMPDH1, MTX2, DBNDD1, GSTM1, TAAR3P, XYLT2, SCAF8, MPZL1, RAPSN, RFC2, RHOV, INS, C6orf15, STUB1, SLC37A4,
CC2D2B, FABP7, NT5M, HOXD1, SLITRK5, NPM3, ABL1, FAM110D, MMP2, MFAP3, GUSBP11, SH3TC1, RWDD2A, PPIA, CRADD, ALG6, INTS14, LOC100506469, EML4, NPAS3, NOC3L, YBX3, CCNP, PHF2, ZC3HAV1,
SNX11, GDAP2, EIF4E2, MLL4, ZNF318, PITX1, C1orf35, PRDM13, RPL7A, CEBPA, TUBA1B, MIP, SPTA1, RPAIN, LIMD1, ADAM12, DYNLRB1, B9D2, DSCC1, PSME1, SNTB1, NUDT1, MGAT4A, YIF1B, MAP6D1
